Organism: Homo sapiens
Source: Enrichr library Ligand Perturbations from GEO
Set type: genes differentially expressed after treatment with a ligand
Resource: http://www.ncbi.nlm.nih.gov/geo/

Up-regulated or higher (306):
ABLIM3, ACKR3, ACSL1, ADAM19, ADAMTS6, ADGRF4, AFAP1L2, ALOX5AP, ANGPTL4, ANXA8, ARHGAP5-AS1, ARHGEF18, ARL4C, BBOX1, BCL2A1, BEAN1, BMP2, BNC2, BPGM, C3orf52, C4BPB, C5orf46, CACHD1, CAPRIN2, CASTOR1,
CCDC80, CCN1, CCN2, CCN3, CD58, CD59, CDA, CDH11, CDH2, CEP170, CEP170P1, CGB5, CHRNA3, CHRNA9, CHST11, CITED4, CLIC3, CLMP, CMTM3, COL15A1, COL1A1, COL22A1, COL4A1, COL4A2, COL5A1,
COL7A1, CORO2B, CSPG5, CSRNP1, CXCL12, CYFIP2, CYP27C1, CYRIA, DAAM1, DACT1, DCBLD1, DDB2, DGKI, DHRS2, DIRC3, DKFZP434J0226, DNAJB2, DOCK4, DSC2, DSCR8, DUSP10, EGOT, EGR2, ENO3, EPHB1,
EPHB2, F3, FAM43A, FAT3, FBXO32, FERMT2, FGF1, FGF2, FHL2, FHL3, FHOD3, FLJ32255, FN1, FOXD1, FRMD5, FRMD6, FRMD6-AS1, FST, FSTL3, FUT8, GADD45B, GEM, GFPT2, GIP, GJA1,
GLIPR1, GLIPR2, GPAM, GPC4, GPC6, GPR137B, GPR87, GRB10, GXYLT2, HAS2, HBEGF, HMGN2P46, HMOX1, HOXD10, HOXD11, HSF2BP, HTR1D, ID3, IGF1, IGFBP5, IGFBP7, IGFL1, IGFL2, IL11, IL32,
INHBA, INPP4B, ITGA11, ITGA2, ITGA5, ITGB6, ITPRIP, JARID2, JUN, JUNB, KANK4, KCNJ6, KCNMA1, KCNN4, KCTD11, KCTD16, KDM6B, KHDRBS3, KIAA1549L, KRT6A, KRT6C, LAMC2, LARP6, LBH, LCE3D,
LINC00312, LINC00622, LINC00842, LMCD1, LOC100288618, LOC100288985, LOC100505584, LOC100505971, LOC100506171, LOC100507286, LOC100507487, LOC100507507, LOC100509635, LOC338620, LOX, LPAR5, LPCAT2, LRIG3, LRRC8C, LTBP2, LUM, MAF, MAFB, MARCHF4, MBOAT2,
MEX3B, MIR181A2HG, MIR22HG, MIR31HG, MIR503, MIR503HG, MMP1, MMP10, MN1, MOB3B, MRC2, MT1E, MT1F, MT1G, MT1H, MT1HL1, MT1X, MT2A, MYOCD, NCF2, NEURL1B, NFKBIZ, NGF, NHS, NNMT,
NOG, NOX4, NPTX1, NREP, NT5E, NUAK1, ODAPH, OSR1, P4HA3, PALM2AKAP2, PDGFC, PEA15, PGM2L1, PITX2, PLAT, PLAU, PLAUR, PLEK2, PLPP4, PLXDC2, PLXNA4, PMEPA1, PODXL, PPP1R13L, PPP1R14C,
PPP1R18, PTGFRN, PTHLH, PTPRF, PTPRK, QPCT, R3HDML, RAET1E, RAI14, RASGRF2, RASGRP1, RASGRP3, RASSF2, RHOU, S100A2, SAP30L-AS1, SCG2, SCG5, SEMA3C, SERPINE1, SERPINE2, SERTAD1, SGCA, SH3KBP1, SLAMF9,
SLC16A2, SLC20A1, SLC22A4, SLC26A2, SLC29A1, SLC2A12, SLC2A14, SLC2A3, SLC6A15, SLN, SMAD7, SMURF2, SNAI2, SOCS2, SOX8, SPHK1, SPOCK1, STC1, STEAP3, SULF2, TAGLN, TCEAL3, TCIM, TENM2, TGFB1I1,
TGFBR1, THBD, THBS1, TIMP2, TIMP3, TMEM100, TMEM158, TMEM88, TMSB15A, TNFAIP6, TNFAIP8, TNFRSF11B, TNFRSF12A, TNS4, TP53I3, TPM1, TREM1, TRIM9, TSPAN2, TUBA1A, TUBA4A, TUFT1, ULBP2, VASN, VCAN,
VEGFA, VGLL3, VIP, VPS37B, XYLT1, ZBED2

Down-regulated or lower (293):
AKR1C4, CPS1, SRGN, EPHX1, CCNT1, ST8SIA4, HLA-DMB, CYP1B1, ASPM, OMA1, ENC1, IFIT1, CLDN2, TMTC2, CFB, SSTR5-AS1, PRR15L, ALDH6A1, RBP4, CDH17, SYBU, AKR1C2, CABYR, ELMO1, ELF3,
F2RL2, MUC13, KRT4, CST4, TM4SF5, GSR, NOSTRIN, CKMT1A, PCDHAC2, ST6GALNAC1, TMEM205, GCLM, CBR1, FXYD2, SLC23A2, LCN2, MUC5AC, PBK, RMI2, AQP3, FCGRT, PLA2G4A, SFXN2, CEBPD, GLCE,
PKDCC, PPFIBP2, SLC12A2, E2F8, CTSS, TSPAN8, TC2N, SLC5A11, IGFBP6, SMIM31, GULP1, CXCL1, GLA, DEFB1, S100P, PSMB10, HHEX, CFHR1, TNFAIP2, SLC4A4, TMC5, ASS1, CLRN3, LOC100506125, BPIFB1,
CYP4F2, DDC, RNF43, GPX2, SLPI, LHPP, CXCL5, CYP4F11, GALNT4, SLC40A1, ACOX2, CAMK2D, C3, SLC16A6, TMEM97, BRI3BP, CXCL3, PSMB9, CST2, C1S, ZWINT, SERPINA6, UCP2, NR3C2, BAIAP2L2,
KCNJ2, CXCL16, SLC51B, STEAP1, EVA1C, ARHGAP18, CFH, SCGB2A1, HYAL1, GMDS, GLTPD2, LSR, ERBB3, TFF3, ABCC2, UPK1B, ADH1C, ACSM3, MYO1A, H3C11, SULT1A1, C1R, TJP3, CFD, FGB,
PELI2, VAV3, CA2, CA12, MGAM, CFI, IMPA2, ANXA10, BCO1, PRAG1, TM4SF4, SLC18B1, GLRX, SLC27A2, CPS1-IT1, TMEM116, HABP2, IFI30, PRR15, RAB26, KIT, OR51E1, ANKS4B, PLS1, HHIPL2,
TM4SF20, TMEM37, SULT1A2, DAPK1, H19, TOB1, ITIH2, CST1, SH3BGRL2, CPVL, SPDEF, GPAT3, NR0B1, ARRB2, CCL20, PDGFRL, MYO5C, FGA, AP1M2, FAM107B, NPY1R, ANG, SMAGP, C9orf152, CYTIP,
INHBB, CYP3A5, NTS, C4BPA, ISG20, FA2H, FGL1, ANXA13, ATP8B5P, CEACAM1, FOS, ARL14, AKR1B10, SPX, IFITM2, ASL, STK32B, VIL1, RTN4RL2, ALDH3A1, P2RX5, SGPP2, RARRES1, BMP4, DDIT4L,
GCNT3, TM4SF18, EPS8L3, ABCG2, MYO15B, FKBP5, SERPINB1, LOC100506966, TRIM31, GPR37, SCARA5, NDNF, TSPAN4, NMRAL2P, ARRB1, FGG, SLC7A2, MMP7, GLDC, EHF, EPCAM, CA9, GOLT1A, CAVIN2, TBXAS1,
MALAT1, ABCC6, CYP4F3, G6PD, KLRC1, KIAA0319, LY6E, MTUS1, LOC727869, BIN1, CLMB, TBC1D2, PDGFD, TNFSF15, OSGIN1, GLYCTK, PI3, CDH1, TK1, FCGBP, PDK4, CRYM, ABLIM1, CPLX2, PTGS2,
CYP2S1, CGN, PLAAT4, BDKRB2, VTN, APOH, AHR, GAS2, F5, FOXA3, CLDN7, TPD52L1, SLC16A7, SLC17A3, CP, SLC23A1, IFITM3, CEACAM6, AGR2, RNASE4, STEAP2, A1CF, CBR3, C5, RHOV,
PIR, NEIL3, CENPM, IFI35, C1orf116, MIA2, KCNK5, NCEH1, LXN, GJB1, ADH6, CPT1A, MYO18A, MUC5B, RDH10, NRG4, TSPAN7, TFF1

Gene list: TGF-beta_human_A549 epithelial cells_GDS3710_ligand:254
Study: GDS3710
